Set: APBB3
Species: Homo sapiens
Database: Harmonizome dataset CM4AI KOLF21J CRISPRi Gene Perturbation Atlas
Description: amyloid beta (A4) precursor protein-binding, family B, member 3. The protein encoded by this gene is a member of the APBB protein family. It is found in the cytoplasm and binds to the intracellular domain of the Alzheimer's disease beta-amyloid precursor protein (APP) as well as to other APP-like proteins. It is thought that the protein encoded by this gene may modulate the internalization of APP. Multiple transcript variants encoding several different isoforms have been found for this gene. [provided by RefSeq, Jul 2008] (NCBI Entrez Gene Database, 10307)
Set type: gene perturbation
Association: gene-gene perturbation associations by differential expression of gene A following perturbation of gene B
Measurement: gene expression by RNA-seq

Increased expression (232):
GPR179, DPRX, C1QL4, SLC9A2, HBA1, SLC11A1, MIA, EMP1, CER1, IGFL4, DNAI7, CABP7, CHRFAM7A, ANXA8, FMOD, LMNTD1, PXT1, ALDOB, NUTM2F, BLNK, RAMP1, CAPS, MYH13, LOC124903233, TNFRSF19,
TTC24, FAM153A, CIMIP2B, DMRT1, SH2D1B, C15orf62, SMTNL1, CCDC83, SPACA7, DLK2, GPR84, TSHZ1, RAET1E, SLC22A11, C6, LIPC, ASB4, CAPN14, TSSK1B, TMPRSS3, AMELX, TRIM31, PCDHB11, SMCO1, BTBD16,
RNASE6, KLHL33, CYLC1, PDCD1, SLC10A5, CYP4A22, GAD2, LCN12, SLC22A10, SPDYE4, RAX, CKM, LIX1, FGL2, SLC45A2, IL22RA1, ANXA10, OR52A5, HMGCLL1, SLC22A16, TACSTD2, TNFRSF13B, LILRA1, UMOD, TSSK4,
SLC30A2, EXOC3L1, BIRC3, VAMP4, PBOV1, EXOC3L4, ASPA, SPDYC, P2RY2, LYLDT1, HSD3B1, NTRK1, C3orf80, CXorf65, CD79A, SCPPPQ1, C8G, UTS2B, ZC3H11D, CTXND1, HTRA4, PCDHGA2, GSG1L2, GLYATL1B, GABRR1,
TRIM55, TEX13C, C11orf16, GOLGA6A, IL21R, UGT2B15, LOC122526780, HSF4, FKBP1C, CLEC18A, LMX1A, LAMB3, OPTC, SERPINB5, LOC114841035, RASA4, FAIM2, CIMIP2C, RGS8, CISH, UBXN10, ANKRD42-DT, OTOP3, TEX55, SMIM23,
CLDN34, POU3F2, CARNS1, GBP1, AVPR1A, APOL4, LAMP5, GALNT15, VGLL2, MAGEA10, TMPRSS15, CHIA, MLN, CEACAM20, SIX2, NUTM2B, STMND1, MAGEC3, APLNR, GNA15, LOC122539214, TUBA8, SCGB1A1, FOSB, TOMT,
LOC112694756, CEBPE, LPAR5, PMIS2, GPR78, PSD2, EBF3, INPP4B, MGST1, MKNK2, TRIO, HLA-DOB, TENT4A, THAP7, PHACTR4, SAPCD2, CLASRP, HBEGF, STARD4, CPNE8, SLC2A4, HDAC1, RAD51, TUBG1, STAG3,
TAOK2, KDM1A, OLIG1, TNIK, SPRED1, CDR2, NRDE2, STAC, WWC2, PIGH, ST3GAL4, ADAM29, FABP12, UTP4, TONSL, TOR2A, TMEM14A, PLEKHG5, SLC14A1, TSPEAR, SPMIP5, ZNF487, UBALD2, CLEC2D, KLHDC4,
CNN3, TWF1, ERICH6, GPX2, SELENOP, KCNH3, TSPAN16, MED24, DHX15, PRCC, LYRM1, STOX2, AIFM2, WDR6, KHSRP, CTNND2, KCTD3, TATDN2, ANKS1A, DIP2C, POLR2H, PNPT1, PGCKA1, VLDLR, TRPV1,
MDGA2, SUMO3, RNF31, BAK1, ANKRD13C, HNRNPA3, MISO1

Decreased expression (110):
BCL2L10, CD52, H3C13, FAM3D, SHBG, PLCXD3, DOK7, CHRD, MUSK, SERPINE1, SAA4, STAC2, KRTAP13-4, SLC5A8, WAS, WDR5B, C2orf80, MEI1, GFAP, HORMAD2, MUC6, WDR81, LVRN, PROKR1, ABCA9,
HS3ST6, PCDH12, LIME1, PDZRN4, ALX4, ALOXE3, CATSPERZ, SLC22A24, AGXT2, LY6L, GBX1, IRF2-DT, URI1, ABCC3, RBBP9, ZNF275, TRRAP, HILPDA, HPS3, SLC38A1, MAPK6, ATP4A, FAM43A, ZNF584, RHD,
CCNH, CATSPERE, TFIP11, IFT20, MKKS, PSMD11, ST6GALNAC6, XPO7, RAB1A, IGSF23, SPMIP2, MIER2, LIN54, PPP4R3A, RBBP4, CDT1, WDR73, MRPL30, PSMA1, ADAMTS2, TRAP1, EIF1AD, SLC16A10, GRM1, FCGR2A,
EEPD1, SLC48A1, ZNF285, FCGBP, DCST1, KIF2A, PSME1, CFAP221, C7orf78, NTF4, POU5F2, CD248, B3GNT3, EGLN2, HS3ST2, C19orf53, PPIA, MANEA, SLC51A, LRFN3, NSRP1, PPA1, ZC3H12B, ASB8, CROCC,
PLTP, ENO1, NUDT7, BLOC1S3, ZNF879, COX6A1, SNN, PPP2R3B, INTS14, TTLL3
